# Cortisone

Organism: Homo sapiens
Source: Enrichr library LINCS L1000 Chem Pert Consensus Sigs
Set type: genes differentially expressed after treatment with a drug or compound
Resource: https://maayanlab.cloud/sigcom-lincs/#/Download

Up-regulated or higher (245):
ABLIM3, ACP2, ACSL1, ADIPOQ, AGTR1, AHNAK, AHR, AK5, ALDH1A1, ALDH1A2, ALOX5, ARG2, ARHGAP29, ARMCX3, AZGP1, BET1, BICC1, BTBD3, C3, CACNA1D, CASP10, CAV2, CCDC86, CCL2, CCNA2,
CD1B, CD46, CDH6, CDKN1C, CDKN2C, CENPU, CFB, CHSY1, CIAPIN1, CITED2, CMTM6, CNOT4, COPS3, CPB1, CPOX, CRBN, CRIM1, CST5, CUX1, CYBA, CYP1B1, CYP21A2, DEFB1, DLD, DLST,
DNAJA3, DNAJC7, DPP4, DUT, E2F2, ECI1, EDRF1, EHD3, EIF5A, ELANE, EPN2, EXOSC4, EXT1, FAM13B, FBXL5, FGB, FGF13, FGFR2, FGG, FIS1, FLT1, FOXC1, FRZB, FSD1, FXYD2,
GABRP, GAR1, GINS1, GLRX2, GNAI1, GNG11, GTPBP8, GULP1, GUSB, GYPC, HBD, HGD, HGSNAT, HHEX, HMGB2, HMGXB4, HOXA11, HOXC6, HP, IGF2BP3, IPO13, IRF8, IRS2, JADE1, KLHL21,
KLK2, KLK3, KRT17, KRT23, LAMA4, LAMA5, LAMB1, LDB2, LEPR, LIMCH1, LIMS1, LMO2, LMO4, MANSC1, MAOA, MAOB, MAP3K5, MAP4K3, MAPK1IP1L, MED23, MEIS2, MMD, MME, MMP7, MSLN,
MYRF, NCAPD2, NETO2, NMU, NNMT, NOTCH2, NPAS2, NPIPB3, NPY, NPY1R, NR2F2, NR4A2, NRGN, NRP1, NUSAP1, OAZ3, OSBPL10, P3H2, PALMD, PAPSS1, PCLAF, PCNA, PCSK1, PDAP1, PDE10A,
PDE2A, PDGFC, PDZK1IP1, PGRMC2, PIGK, PKD2, PLA2G12A, PLCB1, PLSCR4, PON2, PPP1R1A, PPP2R3A, PRDX2, PRKACB, PRKAR2B, PRKCA, PRPF19, PRR11, PTPRE, PTS, PYROXD1, RAB22A, RAB4A, RANBP2, RAP1A,
RAPGEF5, RASAL1, RELN, RGCC, RGS10, RGS4, RRM2, RTCA, RTN1, SEC24C, SECISBP2L, SEMA6A, SERPINB9, SERPINE2, SEZ6L2, SFRP1, SGK1, SH3BGRL, SHB, SIRPA, SLC1A1, SLC30A1, SLC3A1, SLPI, SOD2,
SORBS2, SPTSSA, SRGN, SRRM2, SSPN, SSX1, ST6GALNAC5, STK32B, TACSTD2, TBC1D9, TCAF1, TCF4, TCIM, TEK, TESC, TFPI, TFPI2, TGM2, THSD7A, TIMP1, TIPARP, TM4SF1, TM4SF4, TMEM158, TMEM165,
TMEM45A, TMSB15A, TMX4, TNFRSF11B, TPD52L1, TRAPPC3, TRIB2, TRIM2, TSPYL5, TXNDC9, TYMS, UGT2B28, UNC50, VTCN1, WFDC2, WNT5A, ZBTB20, ZNF318, ZNHIT1, ZWINT

Down-regulated or lower (246):
BOP1, LYRM1, EFNB2, PRR5, KLF9, PLBD1, CLPX, PIP4K2B, LASP1, ITPKB, HTRA1, ENPP1, GGH, HSPA8, PIR, MBP, FERMT1, ZIC1, EHD4, CLEC2D, ASCL1, PEG3, CTSH, DALRD3, GRAMD2B,
SMC6, LRP4, MMP10, RPS4Y1, RPS5, TCTA, MLF1, BCL3, KIFAP3, DPYSL3, HERC5, SMYD2, RGS16, UGT2B17, PDE4DIP, PPP2R5E, CST7, FOXJ1, COTL1, MAN1C1, TSPAN3, FBP1, ATP6V1G1, HPGD, MXRA7,
MARCKS, SATB2, PUF60, ALPL, KRT20, PIGR, TICAM1, PJA1, ACP6, FABP5, RHOB, SLC39A8, UPP1, CLTB, LSS, PIPOX, RSAD1, SRC, TANK, VPS51, IFI6, ZNF423, PCOLCE2, PAK1, POLR2I,
SPATA20, SULT1A1, HNMT, NR1I2, ELN, COMP, EIF4EBP1, CD44, GASK1B, CXCL3, ADCY2, PBX3, CHEK1, SULT1A2, S100A12, SERPINF1, PGK1, AGR2, AK1, C5AR1, LAMP3, PLS3, AUTS2, GLO1, KLF4,
LSP1, ZNF91, SPATS2L, KLF6, CAPG, BCHE, SPIN1, STAP2, CEACAM5, RCN1, MARCKSL1, TYRP1, NPIPA1, PRR5L, ASPN, TUBB3, ADRB2, AMIGO2, HMOX1, KCNJ15, SLC39A4, ACOX2, CTSZ, LCK, NPC2,
IFI27, INSIG1, PLS1, GPM6A, FCGBP, SLC39A14, ACOX1, SFN, KRT8, RABGAP1L, CD84, IFRD2, HSPH1, CSRP2, PFKP, OASL, TUBB2A, CLCA4, PLPP3, CDH1, TSPAN8, SPAG6, ABAT, S100A7, TPBG,
TFF3, FAR2, MCUR1, NSG1, FAM169A, CD9, PTGER4, JMJD6, COL5A2, SELENBP1, PLEKHB1, ITM2A, SRPX, IFIT1, RAB6A, ALDOA, SELENOW, CRELD2, ZBTB10, PARD3, CTSK, ST3GAL5, PTTG1IP, GSK3B, SNX7,
LEFTY1, HIP1, TOX3, SORL1, PMEL, INAVA, KDM3A, PCDH17, TTC3, UBL3, DHRS2, SAT1, TXN, EPB41L4B, DLK1, RAP2A, PFN2, TRAF3IP2, MYO1B, KRT5, ACOT9, GALNT10, TPD52, SLC7A11, DDIT4,
SLC46A3, DSP, GOLIM4, S100A10, ACD, ADGRA3, RHOC, ZMAT3, NGRN, KDM5A, ARG1, CAST, PABPC3, CCNB1IP1, PPP2CB, S100A2, GADD45B, S100A14, S100A9, ACKR3, EREG, AREG, SUMO3, TLR4, SLC16A6,
FABP1, NR1D2, KRT1, TGFB3, ZG16, AOC1, QPRT, RIMS3, SPRY2, PNMA1, AGAP1, CBX1, ZSCAN18, SELENOP, PDK3, GNA13, CEACAM6, TUBB2B, BBOX1, TOMM20, ACSL5
